Organism: Homo sapiens
Source: Enrichr library LINCS L1000 Chem Pert
Set type: genes differentially expressed after treatment with a drug or compound
Resource: https://clue.io/

Up-regulated or higher (72):
- HEBP1 (heme binding protein 1)
- HNF4G (hepatocyte nuclear factor 4 gamma)
- CORO1A (coronin 1A)
- UTP25 (UTP25 small subunit processome component)
- HLTF (helicase like transcription factor)
- PTK2B (protein tyrosine kinase 2 beta)
- INVS (inversin)
- DICER1 (dicer 1, ribonuclease III)
- ELAC2 (elaC ribonuclease Z 2)
- HNF4A (hepatocyte nuclear factor 4 alpha)
- CENPN (centromere protein N)
- AKAP13 (A-kinase anchoring protein 13)
- RBFOX1 (RNA binding fox-1 homolog 1)
- SNX3 (sorting nexin 3)
- NXT1 (nuclear transport factor 2 like export factor 1)
- SH3BP5 (SH3 domain binding protein 5)
- LOXL1 (lysyl oxidase like 1)
- BAP1 (BRCA1 associated deubiquitinase 1)
- FN1 (fibronectin 1)
- ACO2 (aconitase 2)
- LCN2 (lipocalin 2)
- AASS (aminoadipate-semialdehyde synthase)
- CCND3 (cyclin D3)
- NUDT7 (nudix hydrolase 7)
- ATP2B2 (ATPase plasma membrane Ca2+ transporting 2)
- TADA3 (transcriptional adaptor 3)
- UTP14A (UTP14A small subunit processome component)
- AMZ2 (archaelysin family metallopeptidase 2)
- NREP (neuronal regeneration related protein)
- FOXC2 (forkhead box C2)
- PLCB3 (phospholipase C beta 3)
- CD44 (CD44 molecule (IN blood group))
- GNRHR (gonadotropin releasing hormone receptor)
- IL16 (interleukin 16)
- KLHL21 (kelch like family member 21)
- CYLD (CYLD lysine 63 deubiquitinase)
- HLF (HLF transcription factor, PAR bZIP family member)
- SPPL2B (signal peptide peptidase like 2B)
- CALM3 (calmodulin 3)
- MELK (maternal embryonic leucine zipper kinase)
- NR0B1 (nuclear receptor subfamily 0 group B member 1)
- ITGB3 (integrin subunit beta 3)
- TIPARP (TCDD inducible poly(ADP-ribose) polymerase)
- ADH5 (alcohol dehydrogenase 5 (class III), chi polypeptide)
- LDLR (low density lipoprotein receptor)
- ITCH (itchy E3 ubiquitin protein ligase)
- RNF34 (ring finger protein 34)
- IL17RC (interleukin 17 receptor C)
- AMT (aminomethyltransferase)
- MBNL1 (muscleblind like splicing regulator 1)
- ANKRD10 (ankyrin repeat domain 10)
- NR0B2 (nuclear receptor subfamily 0 group B member 2)
- HEMK1 (HemK methyltransferase 1, mitochondrial release factors N(5)-glutamine)
- CASP6 (caspase 6)
- ADRA1A (adrenoceptor alpha 1A)
- KLK8 (kallikrein related peptidase 8)
- THRA (thyroid hormone receptor alpha)
- AURKA (aurora kinase A)
- CCDC59 (coiled-coil domain containing 59)
- C5 (complement C5)
- DSG2 (desmoglein 2)
- CMAS (cytidine monophosphate N-acetylneuraminic acid synthetase)
- HSP90B1 (heat shock protein 90 beta family member 1)
- C11orf71 (chromosome 11 open reading frame 71)
- DNAI2 (dynein axonemal intermediate chain 2)
- ZNF287 (zinc finger protein 287)
- HOMER2 (homer scaffold protein 2)
- PRCP (prolylcarboxypeptidase)
- KDM4C (lysine demethylase 4C)
- AIMP2 (aminoacyl tRNA synthetase complex interacting multifunctional protein 2)
- PRPF4 (pre-mRNA splicing tri-snRNP complex factor PRPF4)
- G6PC2 (glucose-6-phosphatase catalytic subunit 2)

Down-regulated or lower (31):
ABAT, ACAA1, ADAR, ADK, AFF1, AP3S2, APOA1, ARHGAP19, ARHGAP26, ATP5MG, ATP5PF, BBIP1, BEX4, CACNB1, CASP2, CDK5RAP3, COPE, CSTF1, CTTN, CXCR1, DR1, DRAP1, GGCX, GNA15, KDM3A,
MOG, NRG1, PIGF, TDRD3, TMEM230, XK

Gene list: CPC014 HEPG2 6H-b3063-10.0
